Gene list: CAT
Species: Homo sapiens
Database: Harmonizome dataset LINCS L1000 CMAP CRISPR Knockout Consensus Signatures
Description: catalase. This gene encodes catalase, a key antioxidant enzyme in the bodies defense against oxidative stress. Catalase is a heme enzyme that is present in the peroxisome of nearly all aerobic cells. Catalase converts the reactive oxygen species hydrogen peroxide to water and oxygen and thereby mitigates the toxic effects of hydrogen peroxide. Oxidative stress is hypothesized to play a role in the development of many chronic or late-onset diseases such as diabetes, asthma, Alzheimer's disease, systemic lupus erythematosus, rheumatoid arthritis, and cancers. Polymorphisms in this gene have been associated with decreases in catalase activity but, to date, acatalasemia is the only disease known to be caused by this gene. [provided by RefSeq, Oct 2009] (NCBI Entrez Gene Database, 847)
Link: https://ncbi.nlm.nih.gov/gene/847
Set type: gene perturbation
Association: gene-gene associations by differential expression of gene A following perturbation of gene B
Measurement: gene expression by L1000 assay

Increased expression (250):
PRKAR2B, RPA3, CDCA4, GRB7, POLE2, RGS1, LSM5, VCAM1, JCHAIN, CLCA1, MAD2L1, HOXB2, BEX1, TNC, HMGB2, TMEM14B, SCG5, EVI2A, KRT19, CGRRF1, CXCR4, RPS4Y1, MEIS1, DCK, DEFB1,
NUSAP1, ZSCAN18, CKS2, CDKN3, ANPEP, BEX4, ABCC4, TYMS, RANBP1, CCNA2, CMAHP, NPY, ADAM28, CHN2, SPOCK1, CD69, GREM1, ADAMDEC1, ZWINT, BAMBI, ID2, PCLAF, SLC4A4, EAPP, RASGRP1,
SKIC8, BIK, MUC2, PRKACB, REG3A, WNT5A, CEBPA, SNRPG, LGALS13, C1orf54, GAPDH, MYBL1, SPINK1, CLCA4, SEC23A, TST, CADPS2, NTS, NIPSNAP2, SSX2IP, PRDX3, CPVL, ATF3, TXNDC9, PRC1,
ADAM9, SLC44A4, CEP55, ITGA7, PPP1R3C, GATA2, COMMD8, FGFR3, RARRES1, GALC, VRK1, PBK, SLC3A1, SMYD3, SUPV3L1, MGAT2, H2AZ2, HPRT1, EXOSC4, NCAPD3, RPL39L, DUSP2, SLC26A3, PLS1, DLGAP5,
DHRS9, SERPINB2, CAPZA2, SPARCL1, TMEM38B, SLC26A2, CYB5R4, TSPAN6, ITGB3BP, GLCE, CKAP2, G3BP1, TRPM4, CCL20, TMEM106C, THBS1, PCGF2, KLRB1, TPK1, TSPAN12, CDK1, SRGN, TCEAL9, RACGAP1, PPP3CB,
MSH2, RTN2, NANOG, FKBP1B, TARDBP, REG1A, RFC3, GUCY1B1, LGALS2, GINS1, HMGN4, HSPA14, INSIG1, FAM13B, NEK2, SMS, CENPM, RGS2, REG1B, UCHL1, TBL1XR1, PAK1IP1, RAD54B, HELLS, MCM6,
RMI1, NUDT11, NREP, EEF1E1, PDSS1, RCN2, CEP15, PID1, AP1AR, ATF1, MUC4, SNCA, RRM2, MICALL2, ADI1, NME5, GSAP, SALL2, GABBR1, GLOD4, CSF2RB, SEPHS1, TMEM106B, TGIF1, CREM,
REV1, NEIL3, TMX1, MCAM, SLC25A14, FANCI, RBM3, RFC4, PLAU, TMEM14A, NUP85, APOBEC3B, IDH3A, ATP2A3, PPA2, LPAR1, KRCC1, TNFSF13B, MOXD1, ZNF124, PTPRD, NAV3, GPRASP1, ZNF217, CCNE2,
DPYSL3, APOC2, NEMP1, MRS2, PPIH, TMPO, DAXX, SLC35A3, MAGEH1, CD58, SKP1, CDH6, CKS1B, LPXN, ATP8B4, LGALS1, HSPA13, DHDDS, ASRGL1, MATR3, ARID4A, ENPP4, RARRES2, NDUFB5, ZDHHC13,
MCOLN1, RPS5, SPC25, H2AZ1, LACTB2, ZBTB18, IL1R1, BIRC5, COPS4, GMNN, DDX50, KIF11, STMN1, NR5A2, GNE, CENPX, LSM2, COL4A5, ADGRG6, LYZ, PDE4B, NDN, TBX3, SOCS5, MATN2

Decreased expression (248):
KRT14, ISG15, MKNK2, MX1, IFI44L, CAT, NFATC3, IRF7, SLPI, LTF, IFI27, GNAS, IFITM1, RFTN1, IFITM2, IFIT1, RBM34, OAS3, OAS2, AQP3, SCGB2A2, ZNF91, SEPTIN9, IFI6, FOLR1,
HMOX1, IFITM3, MAFB, KRT17, SERPINB5, MAGEA3, SCGB1D2, AUTS2, PON3, DUSP4, CHST15, FXYD5, PLIN2, DSP, OAS1, SLC67A1, KRT5, SYNE3, RIGI, GPRC5A, USP47, SP110, SIDT2, EPS8L2, ACTN4,
HERC6, IFIT3, ZC3HAV1, USP18, SCNN1A, ZIC1, LIMCH1, PCDH9, MVP, PSMF1, LRP5, EPHX1, GAB2, PRAME, MICAL2, TNNC1, TGFBI, CDH1, P4HA2, ITGBL1, RRAS2, RSAD2, KRT1, SEC62, JUP,
SLC2A1, DENND5A, EIF3F, TSPAN4, TALDO1, ADAR, PIK3CD, PODXL, DLST, SERPING1, LAMB3, ANO1, IL32, DUSP7, IFIH1, KLF5, NTRK2, MLXIP, RAB8A, CDIPT, LAMP1, GPI, IFI44, PIP, TRIM29,
WNK1, PLXND1, PPFIA1, SRPRA, FBLN5, LEF1, AIM2, DNAJA1, PUM1, AEBP1, SORBS2, NCOR2, SAMD9, S100A7, LY6E, PLS3, PLPP3, POLR2L, ST3GAL1, PLEKHM1, COG7, XAF1, IGF2R, TENT5A, GPM6B,
TMCC1, ERBB2, CTTN, AP2A2, TPP1, ZMYND8, S100A8, NKX2-1, MARK4, TRIM44, S100A2, SCRIB, SOX9, ARG1, PDLIM2, HIRA, RIC8A, BMP4, RBPJ, BRD4, VCL, CLIC3, RNASET2, CEACAM1, CRABP1,
ITGAM, VGLL4, DNAJC7, CDA, WARS1, AK1, ADGRF5, SULT1A1, C1orf56, CYP4B1, MXRA5, RNF167, MSX1, TACSTD2, NRN1, KDM3A, TMEM45A, YBX3, VPREB1, ECM1, LAMB1, S100P, CAPNS1, NR2F6, KRT7,
TGFBR3, DCN, CARM1, LRP4, LRRFIP1, TNIP1, PAM, ADORA2B, MAGEA12, CHERP, SLC7A5, ESF1, TUBB2B, ACTN1, CKAP4, APOD, HERC5, CDKN1A, CD81, SHFL, AZGP1, POLR2I, OASL, ADAMTS5, CD14,
KRT6A, ITGB4, PLXNA1, SIRT3, ADGRE5, TFG, CA12, TGFA, FGFR1, LARP1, SERPINA1, CX3CL1, THBD, TNS3, UBE2L6, INHBA, NUCB2, USP7, EIF4H, NAP1L4, BST2, CLEC2B, MYO6, MX2, CTR9,
PPL, ARPC1B, POLDIP2, SEC14L1, IRF9, PARP12, DRAP1, ARPP19, MEF2C, PEBP1, VTCN1, GBP2, BGN, CRABP2, COCH, TXNRD1, MGRN1, HSPA5, F5, IGFBP4, MPRIP, OXA1L, KCNN4
